Organism: Homo sapiens
Source: Harmonizome dataset Carcinogenome Chemical Perturbation Carcinogenicity Signatures
Set type: small molecule perturbation
Association: gene-small molecule perturbation associations by differential expression of gene following small molecule perturbation
Measurement: gene expression by L1000 assay

Increased expression (3):
- SNX11 (sorting nexin 11)
- CDPF1 (cysteine rich DPF motif domain containing 1)
- PHKA1 (phosphorylase kinase regulatory subunit alpha 1)

Decreased expression (5):
- RAI14 (retinoic acid induced 14)
- ISOC1 (isochorismatase domain containing 1)
- PLK2 (polo like kinase 2)
- LSM5 (LSM5 homolog, U6 small nuclear RNA and mRNA degradation associated)
- ZNF692 (zinc finger protein 692)

Gene set: CRCGN015_MCF10A_48H:J07
ethinyl estradiol 99.3 um perturbation at 48 h in MCF10A (Carcinogenome)
